Gene set: BRD-K73643601
Species: Homo sapiens
Database: Harmonizome dataset LINCS L1000 CMAP Chemical Perturbation Consensus Signatures
Set type: small molecule perturbation
Association: gene-small molecule associations by differential expression of gene following small molecule perturbation
Measurement: gene expression by L1000 assay

Increased expression (62):
- KNTC1 (kinetochore associated 1)
- CASP10 (caspase 10)
- PIK3CA (phosphatidylinositol-4,5-bisphosphate 3-kinase catalytic subunit alpha)
- HSPD1 (heat shock protein family D (Hsp60) member 1)
- ECM2 (extracellular matrix protein 2)
- SLC68A1 (solute carrier family 68 member 1)
- SFRP4 (secreted frizzled related protein 4)
- FBLN5 (fibulin 5)
- IGF1 (insulin like growth factor 1)
- POGLUT1 (protein O-glucosyltransferase 1)
- EXO1 (exonuclease 1)
- LAMP3 (lysosome associated membrane protein 3)
- SLC25A28 (solute carrier family 25 member 28)
- PRKCH (protein kinase C eta)
- KLHL3 (kelch like family member 3)
- FMR1 (fragile X messenger ribonucleoprotein 1)
- CXCR6 (C-X-C motif chemokine receptor 6)
- BTBD18 (BTB domain containing 18)
- ACP5 (acid phosphatase 5, tartrate resistant)
- PLS3 (plastin 3)
- PGCKA1 (PDCD10 and GCKIII kinases associated 1)
- RFWD3 (ring finger and WD repeat domain 3)
- BFAR (bifunctional apoptosis regulator)
- ARHGAP5 (Rho GTPase activating protein 5)
- SIRAL2 (SIR2 antiphage like 2)
- FIRRM (FIGNL1 interacting regulator of recombination and mitosis)
- TRPV1 (transient receptor potential cation channel subfamily V member 1)
- ADAT1 (adenosine deaminase tRNA specific 1)
- CDK5R1 (cyclin dependent kinase 5 regulatory subunit 1)
- RBM34 (RNA binding motif protein 34)
- PMCH (pro-melanin concentrating hormone)
- SLC25A5 (solute carrier family 25 member 5)
- ELF5 (E74 like ETS transcription factor 5)
- PPIP5K1 (diphosphoinositol pentakisphosphate kinase 1)
- GPLD1 (glycosylphosphatidylinositol specific phospholipase D1)
- PQBP1 (polyglutamine binding protein 1)
- USP7 (ubiquitin specific peptidase 7)
- RACK1 (receptor for activated C kinase 1)
- ATG4A (autophagy related 4A cysteine peptidase)
- IRF6 (interferon regulatory factor 6)
- TICAM1 (TIR domain containing adaptor molecule 1)
- CD44 (CD44 molecule (IN blood group))
- AOC3 (amine oxidase copper containing 3)
- DST (dystonin)
- FGD1 (FYVE, RhoGEF and PH domain containing 1)
- SIDT1 (SID1 transmembrane family member 1)
- TBX2 (T-box transcription factor 2)
- EML2 (EMAP like 2)
- DCP1A (decapping mRNA 1A)
- CAND1 (cullin associated and neddylation dissociated 1)
- TNS1 (tensin 1)
- ENPEP (glutamyl aminopeptidase)
- TMEM156 (transmembrane protein 156)
- SFXN3 (sideroflexin 3)
- RNASEH2A (ribonuclease H2 subunit A)
- NCAPG2 (non-SMC condensin II complex subunit G2)
- MKI67 (marker of proliferation Ki-67)
- BORA (BORA aurora kinase A activator)
- ZNF3 (zinc finger protein 3)
- PPP1R10 (protein phosphatase 1 regulatory subunit 10)
- LSM5 (LSM5 homolog, U6 small nuclear RNA and mRNA degradation associated)
- FRZB (frizzled related protein)

Decreased expression (31):
- EVI5 (ecotropic viral integration site 5)
- E2F2 (E2F transcription factor 2)
- C2orf72 (chromosome 2 open reading frame 72)
- MYL6 (myosin light chain 6)
- IGFBP1 (insulin like growth factor binding protein 1)
- VCX2 (variable charge X-linked 2)
- MAP3K1 (mitogen-activated protein kinase kinase kinase 1)
- MTHFR (methylenetetrahydrofolate reductase)
- IKBKE (inhibitor of nuclear factor kappa B kinase subunit epsilon)
- USP25 (ubiquitin specific peptidase 25)
- CPPED1 (calcineurin like phosphoesterase domain containing 1)
- POM121L2 (POM121 transmembrane nucleoporin like 2)
- IFNAR1 (interferon alpha and beta receptor subunit 1)
- DOK3 (docking protein 3)
- KBTBD11 (kelch repeat and BTB domain containing 11)
- SLC4A4 (solute carrier family 4 member 4)
- VPS13B (vacuolar protein sorting 13 homolog B)
- ANXA7 (annexin A7)
- MASP1 (MBL associated serine protease 1)
- GJA8 (gap junction protein alpha 8)
- PSTPIP1 (proline-serine-threonine phosphatase interacting protein 1)
- CAMK1 (calcium/calmodulin dependent protein kinase I)
- TYMS (thymidylate synthetase)
- SCAND1 (SCAN domain containing 1)
- GRPR (gastrin releasing peptide receptor)
- RSPH6A (radial spoke head 6 homolog A)
- KMT2D (lysine methyltransferase 2D)
- LILRA2 (leukocyte immunoglobulin like receptor A2)
- B4GALT5 (beta-1,4-galactosyltransferase 5)
- PROP1 (PROP paired-like homeobox 1)
- HOXB1 (homeobox B1)
